# Panobinostat

Organism: Homo sapiens
Source: Enrichr library LINCS L1000 Chem Pert Consensus Sigs
Set type: genes differentially expressed after treatment with a drug or compound
Resource: https://maayanlab.cloud/sigcom-lincs/#/Download

Up-regulated or higher (242):
AAMDC, ABCD3, ABCF3, ACOT7, ACSL3, ACTR6, ADCY9, ADRB2, AKR1A1, ALDOB, ALDOC, AMDHD2, ANKRD27, ANKRD46, ANKS1A, ARHGAP29, ARHGEF18, ARMC1, ASMTL, ATG2A, ATG4B, ATOX1, ATP6V0D1, ATP6V1D, BBOX1,
BPGM, CA2, CACNA2D2, CALCOCO2, CAPN3, CASP9, CAV2, CCDC28A, CCNA1, CCND3, CDK5RAP3, CDKN1C, CEACAM1, CETN2, CFD, CHCHD7, CHGB, CITED2, COG5, CPD, CRNKL1, CSTA, CTR9, CYB5A, CYB5R1,
DCTN3, DCXR, DHCR24, DHCR7, DHRS1, DHRS2, DMXL2, DNAJB1, DNAJC6, DPM1, EAF2, EDNRB, EGR1, ELP1, ENAH, ETV5, EZR, FADS3, FAM117A, FASTKD3, FBLN5, FBXO2, FOXO4, FUCA1, GALNT6,
GATM, GCA, GCDH, GM2A, GMCL1, GNA11, GNAI2, GNG7, GOLGA7, GOT1, GPD1L, GPN3, GRN, HDAC1, HERC5, HIBCH, HLTF, HMG20B, HMGCS1, HSD17B8, ID2, IDH3A, IDI1, IFI30, IFI6,
IFIT1, IFT57, INSIG1, INSR, ISG15, ITM2A, KAZN, KCTD5, KIF1B, LCMT1, LGMN, LIPA, LRCH4, LRPAP1, LTA4H, LUM, MAGEA3, MAGEA6, MAGEB2, MAN2B1, MAOB, MAST3, MCOLN1, MGST3, MICALL2,
MLF1, MPC1, MSMO1, MSRB1, MT1X, MYCBP, NARF, NDNF, NDRG3, NDUFB6, NDUFV1, NEU1, NFS1, NHERF1, NIT1, NME7, NOSIP, NPC1, NPRL2, NQO2, NUDCD3, OAT, OLFM4, PAPSS1, PCDH9,
PCMT1, PCYOX1L, PDCD6, PDE6D, PDP1, PDPK1, PEG10, PEPD, PEX3, PIK3CD, PIK3R4, PIN1, PLA2G15, POLB, POLG2, POLR2L, POP5, POR, PRDX2, PRKAR2B, PRPF4, PRSS3, PTGDS, PTPN1, RAD9A,
RAP1GAP, RIDA, RMC1, RNFT2, ROGDI, RPA3, RPS6KA2, RRAGC, RRP1B, RSU1, RUVBL2, SCPEP1, SEPHS2, SF3B5, SIX1, SKAP2, SLC24A3, SLC25A4, SLC46A3, SLC9A6, SMARCD3, SMYD3, SNAP29, SND1, SNRNP25,
SPINK2, SPSB3, SRP54, SSBP2, ST3GAL5, STAT1, STUB1, STX1A, STX7, SULT1C2, SUN1, TCFL5, TECR, TEX2, TKTL1, TM7SF2, TNFSF10, TRAPPC4, TSPYL5, TUBB2A, TUBB2B, TUBB4A, TUFM, UBE2S, UBE4A,
USP20, VAMP3, VAMP7, VAT1, VPS35, WASHC4, WDR19, WDR47, WDTC1, WFS1, WIPI1, ZBTB18, ZDHHC11, ZDHHC6, ZFP36, ZNF277, ZNF331

Down-regulated or lower (247):
ABHD4, ADI1, ADM, AGR2, AK4, AKAP8, AKR1C1, AKR1C2, AKR1C3, ALCAM, ALDH3A1, ALDH5A1, ANP32B, ANXA1, APOBEC3B, APOL1, AQP9, ARHGEF2, ARHGEF5, ASAP2, ATF1, ATF5, BASP1, BAZ1A, BCHE,
BTG3, CA12, CAMK2N1, CAPN2, CASD1, CASP7, CBR3, CDK2AP1, CDKN1B, CERS2, CKAP4, CLIC2, COL18A1, COL4A1, COL4A2, COL4A5, COL4A6, COL5A2, COL6A2, CXCL2, CXCL3, CXCL8, CYBRD1, CYTIP, DCTD,
DEK, DHRS7, DKK1, DLG5, DRAM1, DSG2, ECM1, ECPAS, ELF1, ELF4, ELOVL6, EMP3, EPCAM, ERBB2, ESR1, ETS2, FAM13A, FAS, FERMT1, FHL2, FKBP11, FNDC3B, FOSL1, FOXM1, FST,
FSTL1, FXYD3, GABPB1, GALNT12, GATAD1, GBE1, GPRC5A, GPX2, GREB1, GSAP, GSTO1, GSTT1, HDDC2, HDGF, HDGFL3, HMGA2, HMGB2, HOXA10, HOXB2, HOXB6, HOXB7, HSPB1, HSPD1, HSPH1, IDO1,
IFI16, IGF2BP3, IGFBP4, IGFBP6, IL1RN, INAVA, IRAK1, ISG20, ITGB5, JADE2, KCNK1, KEAP1, KRT13, KRT18, KRT19, KRT5, KRT8, KYNU, LAMB1, LAMC1, LMNB1, LOX, LOXL1, LOXL2, LPGAT1,
LRRC41, LXN, MAFF, MAP4K4, MAP4K5, MAPK13, MBNL1, MDFIC, MDK, MECOM, MGST2, MICALL1, MLLT11, MLPH, MSMB, MYC, MYOF, MZT2A, NBN, NETO2, NFKB1, NID1, NMI, NRIP1, NSMAF,
NT5E, OBSL1, P4HTM, PCBD1, PCLAF, PDE4D, PDGFA, PDGFC, PDIA3, PGM1, PHF11, PIR, PLBD1, PLK1, PLOD2, PON2, PRSS23, PSMB8, PTX3, RAB13, RAB25, RAD23B, RCN1, REEP5, RGCC,
RGS5, RIPK2, S100A10, S100A2, SCRN1, SCUBE2, SDC2, SEMA3C, SENP6, SERPINA1, SERPINH1, SIAH2, SINHCAF, SLC16A1, SLC2A1, SLC2A10, SLC35F2, SLC39A8, SLC43A3, SLC7A1, SLC7A11, SLCO1B3, SMAD3, SMAGP, SORBS2,
SORBS3, SOX17, SPAG7, SPATS2L, SPOCK1, SPR, SPRY2, SREK1, ST7, STAG1, STAT6, STC2, STEAP1, TACC2, TEAD4, TGFBI, TGIF1, TLK1, TNFAIP6, TNIP1, TNS3, TP53, TP53I3, TPBG, TPM1,
TSC22D3, TSKU, TXNDC15, TYMS, UBE2C, UBE2E1, UBE2E3, UFC1, UGDH, USP3, VBP1, VEGFA, VOPP1, VWF, WIPF1, WSB2, XBP1, YBX3, ZBTB38, ZFP36L2, ZHX2, ZNF532
